ZNF207
Homo sapiens, CM4AI KOLF21J CRISPRi Gene Perturbation Atlas, Harmonizome

Up-regulated genes (298):
SLC28A1, GSTT2B, NPIPA5, ALDH1A2, CEL, WDR7, SLC16A8, PKN2, RAB27B, ZNF688, ADCY10, RRH, TICAM1, TNC, SMO, ZSCAN12, SLCO5A1, TFEC, EPO, NR1D1, PMEPA1, DNAJB7, PRAP1, FAM3C, TXK,
CHRM5, CCDC30, C11orf87, SLC22A6, ARHGAP40, CTH, PARM1, LDLRAD2, BDKRB2, AK8, CFAP44, PYGM, SLC22A31, BANF2, ABCG8, CYP3A43, WNT9B, GP1BA, KLK10, SPINK1, PSORS1C1, ABCA9, IL16, KLK1, NEURL4,
HYPK, ALG10B, FAM229A, MRPL53, MYZAP, EBI3, FGF21, IL17D, ITGA8, PKD2L1, S100A11, LRRC8E, ZNF324B, MCOLN3, ULBP1, ELMO2, TTLL9, FSTL3, NIM1K, GNAL, MUC6, H2BC13, SNX21, IGIP, AGGF1,
PPP1R9A, LSMEM2, PPY, SMIM10, SLC30A10, FBXO46, CSGALNACT1, CCL2, ZFP57, SULT1A1, LCMT2, RGS20, GDF15, WT1, CSF1, OTUB2, SRL, TAC1, MYL10, RPS27L, GK, SAMD15, BLOC1S2, UNC5CL, CCNP,
SLC17A8, ASPG, NARF, CCDC68, ZNF415, THBS3, CD160, GET4, MAP1B, IFT70A, CCN3, GOLGA6L7, TMEM236, EFCAB12, NPEPPS, ZNF534, RAB22A, SLC26A9, PTPRC, VPS13C, PPP1R16A, GRIK4, PLAAT3, CD27, MZB1,
TMEM9, FAM43B, TCF19, DUOX2, SIRT4, OR2A42, IGDCC4, SCARA5, CCDC39, SERPINI2, SLC25A21, PSD4, HRH1, NPPA, FAM163B, NKX3-1, SMU1, ZNF408, SPIN1, SP140L, ANKRD34B, RP9, UNC5C, CD177, NOTUM,
OR9H1, RHOXF2B, FA2H, TNS4, SLC35F4, RFT1, NCAPD3, MMD2, PDGFA, CST1, GPRASP3, RAB3IL1, CRIP1, RAI2, TMEM212, CEP57, GLRA1, KAZN, CMTM1, ADAM11, XG, SIX3, MTCL3, PTCHD4, RHOV,
ZNF837, MUC19, MINAR1, TMEM217, ZNF142, HCST, MBOAT4, CDK8, TMPRSS11E, SERPINB3, CALY, BAZ2B, RGS16, ABLIM3, TCEA1, LRRC7, FANCM, METTL24, KLF9, LRRC25, SLC1A2, AKR1E2, PMP2, CLPS, APBB2,
ACVRL1, NDNF, SCML1, SPOCD1, CMTR2, RNF20, ZFHX3, PCDH10, EGFLAM, TRPA1, STMND1, MAFF, CHST5, LAMP5, TMEM132D, CDH12, PTH, THNSL2, OGA, HIGD1C, SPATA12, FGD5, GNAT3, CYP1B1, CRYZL2P-SEC16B,
STRIT1, CCN5, YLPM1, NVL, HRK, HES3, KIFC2, POU3F2, LDHAL6A, IGSF23, TCP11L2, CXCR6, MT1E, KANK4, ADGRA2, SFXN2, ITGB2, SPHK2, HLA-DMB, H4C13, CDH8, SPMIP6, ESYT2, SGCG, TINCR,
TYMP, TWIST1, PADI2, PCDH17, CARHSP1, CLIP4, CCDC83, SPDYE17, FLNC, TAFA3, TXLNB, ARHGAP11B, STAT5B, TWIST2, H3C14, DOK7, CRACDL, SCAF4, ABI3BP, PPP1R3C, ZNF83, KLK12, ATF5, CCDC146, GABRQ,
MAPK11, TMPRSS11A, CLRN1, FERMT2, C17orf114, MAP1LC3B2, EIF2B5, PITX2, KCNK2, FOXL2NB, NTMT2, TUBB8, GDNF, NPIPB9, ZMAT3, APP, IGSF1, ENO4, LRRTM4, SERPINF2, CERS3, TOGARAM2, SCTR
